Organism: Mus musculus
Source: Enrichr library Microbe Perturbations from GEO
Set type: genes differentially expressed after infection
Resource: http://www.ncbi.nlm.nih.gov/geo/

Up-regulated or higher (362):
Ajuba, Hk2, Psmb7, Fosl1, Eif6, Eef2, Phf5a, Rragc, Gpc1, Cxcl5, Bhlhe40, H3f3b, Rpl18, Eif4a2, Erdr1x, Cdk1, B2m, Cd44, Tra2b, Icam1, Lamp1, Noct, Ccn4, Naca, Selenow,
Sem1, Cks2, Bri3, Nedd8, Vcam1, Snrpb, Cdkn1a, 6820431F20Rik, Mcm3, Bud31, Ampd3, Nup188, Nfkbia, Gar1, Zfas1, Snrpe, Trip6, Jun, Rpl9, Isg20, Gabarapl1, Srp68, Rhbdf1, Ankrd1, Cycs,
Tuft1, Hax1, Rab7, Rps18-ps6, Slc3a2, Maff, Rhoc, Gdf15, Ngf, H2-D1, Eif3d, Sf3a2, Myo10, Arf4, Sars1, Tinagl1, Ngdn, Rbm8a, Nckap1, Mcm2, Timm13, Gm12481, Lgals3, Rars1, U2af1,
P2rx7, Atp6v0c, Ctsz, Uqcrq, Trib3, Hspa9, Mthfd2, Saraf, Pkm, Ano6, Gm7334, Tnfrsf12a, Cebpb, Fau, Morf4l1-ps1, S100a10, Tapbp, Slc43a3, Llph, Junb, Iars1, Rnd1, Ubxn2a, Odc1, Cdc42ep3,
Ctsd, Btg1, Nfe2l1, Psmb4, Lonp1, Slc25a25, Slc2a6, Scpep1, Gm5805, Arhgap22, Cited2, Mfhas1, Kdm6b, Gadd45a, Supt5, Pvr, Ldha, Slc7a1, Cxcl2, Get3, Dad1, Nr1d1, Denr, Atp5f1b, Mif,
Dnajb2, Ppp4r2, Bcl3, Myc, Eif4a1, Psme2, Tars1, Vdac2, Rps27l, Atf3, Fez2, Eif2s2, Resf1, Rassf1, Kdm3a, Selenok, Gm5643, Irf1, Thbd, Marcks, Ifrd1, H2-K1, Sdc4, Nfkbiz, Yars1,
Nars1, Cox8a, Cndp2, Sf1, Atp6v0d1, Hnrnpk, Ptges3, Ier3, Csf1, Ccl9, Tsc22d1, Nupr1, Kdm2b, Fen1, LOC100045848, Psmc5, Litaf, Pfdn4, Rpl10a, Laptm4b, Avpi1, Gapdh, Gm4076, Rhod, Pcna,
Slpi, Cstb, Ociad1, Ndrg1, Clic4, Psmd8, Pim3, Eno1b, Eno2, Bnip3, Cyc1, Ranbp1, Fuom, Lcn2, Smc4, Cd47, Tdg, Psmc6, Casp4, Arl6ip5, 1110038B12Rik, Ccl20, Cd82, Asns, Bsg,
Plaur, Prr13, Picalm, Sarnp, Vps72, C1qbp, Ccn1, Mcm5, Trit1, Nfkb1, Plk2, Grina, Rnps1, Ilk, Mocs2, Rela, Dennd2b, Mybbp1a, Hnrnph1, Zfp622, Lamb3, Cyp1b1, Rnf11, Hmga1b, Myl6,
Relb, Htra1, Ndufa7, Serpine1, Ddit3, Nop56, Traf2, Mt1, Siglecg, Eif5a, Rps14, Csrnp1, Cdk4, Lamtor3, E430024C06RIK, Txnip, Ddit4, Tnfaip2, Gadd45g, Snhg1, Brd2, Saa3, Rbpj, Shmt2, Strn4,
Ythdc1, Ddx39b, Gm5526, 1200016E24RIK, Cyb5r1, Lmo4, 2410006H16Rik, Soat2, Dis3, Eif1, Eif3c, Abcc1, Ier2, Tnip1, Chac1, Rap1b, Ube2l3, Csf2, Aldoa, Cxcl10, Ywhae, Bloc1s2, RAB1, Gm9790, Srm,
Pgk1, Hnrnpa1, Nfkb2, Tpi1, Cpox, Gpi1, Gm8801, Chtop, Pdcd2, Ptgs2, P4ha1, Timp3, Hgh1, A430005L14Rik, Arf1, Arhgef2, Ppp2r2a, Pip5k1a, Ssrp1, Rhob, A130040M12Rik, Cxcl1, Sqstm1, Ctps1, Tead1,
Atf4, Atf5, Gnl3, Atp6v1c1, Ghitm, 1110004F10Rik, Gadd45b, Rbms1, Zfp598, Map2k3, Gm13363, Mars1, Ubc, Plcxd2, Malat1, Snrpa, Cct6a, Tnfaip3, Ppp1r15a, Tceal9, Fam162a, Hexa, Ube2s, Phgdh, Banf1,
Arhgdia, Fst, Got1, Gtpbp2, Pgam1, Atp6v0b, Tgm2, 1200015M12Rik, Fam50a, Snhg17, Hnrnpc, Igfbp7, Prim1, Rpl3, Krtcap2, Anp32b, Gng5, Sod2, Ccl2, Eif4h, Mettl1, P4ha2, Lars1, Fbl, 3930401B19Rik,
Cnbp, Polr2g, Ccnl1, Atp6v1g1, Tpp1, Pa2g4, Cdt1, Phlda1, Hspa5, Dot1l, Actr3, Ccl7

Down-regulated or lower (238):
Capns1, Efemp1, Cox7a2l, Sephs2, Tmsb10, Kars1, Rpl6, Stard10, Actb, Gm8225, Slc25a4, Calm2, S100a4, Rpl7, Actg1, Sh3bgrl3, Rpl39, Tomm5, Sumo2, Sfr1, Myh9, Srsf5, Cox5a, Cnn2, Snhg8,
Bicc1, Emp1, Atox1, Hadh, Ubald2, Eef1a1, Nme2, Pacsin2, Eif3f, Rps16-ps2, Golm1, Tuba4a, Cct2, Rpl35, Rpl23, Ccnd1, Vim, Cd151, Rtraf, Gm10269, Rps24, Anxa8, Gnai2, Rpl13a, Atp5mc3,
Rpl41, Cct5, Vnn1, Rpl31-ps12, H2bc22, Rpl18a, Gltp, Rpl23a, Rpl37a, Ank, Rpl37rt, S100a13, Arpc3, Cs, Gm11847, Hsp90ab1, Dstn, Lgals1, Rpl27a, Gstp1, Tcp1, Ephx1, Hsp90b1, Lmna, S100a6,
Scd2, Set, Rpl14-ps1, Stmn1, Gatad1, Rps5, GM20253, Acsl5, Lxn, Kazald1, Srebf1, Gtf3a, Rpl7a, Cttn, Vcp, Rpl4, Clic1, Comt, Prdx1, Uba52, Gm13430, Sod1, Rps4x, Rpl14, Cav2,
LOC100044627, Rpl10, Pabpc1, Rpl34, Crip1, Cox6a1, Rps20, LOC100048552, Itm2b, Rpl11, Rps11, Sparc, Akr1b8, Sgk1, Cd81, Atp5me, Esd, Apex1, Ccna2, Slc25a3, Crip2, Ndufb10, Cfl1, Gm6402, Actn4,
Spp1, Sema3c, Atp5pf, Eef1b2, Rpl38, Ddx17, Tcl1b3, Tubb4b, Rplp2, Atp5mf, Nrn1, Psma7, Gm7536, Ppib, Mrfap1, Gm6788, Oaz1, Phb2, Ppp1ca, Plp2, Rpl36, Twf1, Rps21, Gm12191, Rps2,
Rps29, Anxa3, Rpl8, Rpsa, GM19558, Rps25, Ifitm2, Fth1, Pebp1, Far1, Erh, Npm1, Eif3i, Ccnb2, Fat1, Fkbp1a, Mgst1, Vcl, Rps28, Anapc5, Ddb1, Ugdh, Dap, Ptma, Gm10335,
Snrpd2, Tkt, Cst3, Cd9, F2r, Cyb5a, Hnrnpa0, Tubb5, Ndufv2, Gps1, LOC100504949, Psme1, Polr2l, Rpl36a, Rpl27, Coxfa4, Ero1a, Glud1, Rplp0, Pcbp1, Dazap2, Rps23, Rps26, Rps17, Ptms,
Tmsb4x, Tspo, Cnih1, Rps10, Tbca, LOC100503055, Rplp1, Arglu1, H1f0, Rpl19, Rack1, Rpl21, Cav1, Ctnnb1, Tpt1, Ripk3, Dpysl2, Fh1, Rps3, Ppia, Rpa1, Rpl26, Rhox5, Capn2, Rps8,
Rps12, Tuba1b, Akr1a1, Cks1b, Rps3a1, Pcolce, Aldh1a1, Tbcb, Tk1, Hmgn2-ps1, Hspa8, Anxa1, Txn1

Gene set: Helicobacter pylori_mouse_gastric epithelial progenitor (mGEP) cells_GDS3346_microbe:73
Study: GDS3346
